Gene set: imidurea-3522
Species: Homo sapiens
Database: Harmonizome dataset CMAP Signatures of Differentially Expressed Genes for Small Molecules
Set type: small molecule perturbation
Association: gene-small molecule associations by differential expression of gene following small molecule perturbation
Measurement: gene expression by microarray

Increased expression (100):
- KCNMA1 (potassium calcium-activated channel subfamily M alpha 1)
- NCKIPSD (NCK interacting protein with SH3 domain)
- ST6GAL1 (ST6 beta-galactoside alpha-2,6-sialyltransferase 1)
- HFE (homeostatic iron regulator)
- STK11 (serine/threonine kinase 11)
- ANPEP (alanyl aminopeptidase, membrane)
- FER1L4 (fer-1 like family member 4 (pseudogene))
- SNTB2 (syntrophin beta 2)
- PAWR (pro-apoptotic WT1 regulator)
- PIDD1 (p53-induced death domain protein 1)
- CD53 (CD53 molecule)
- GLIPR1 (GLI pathogenesis related 1)
- PLCB1 (phospholipase C beta 1)
- OMD (osteomodulin)
- TP63 (tumor protein p63)
- ITGB3 (integrin subunit beta 3)
- CDKN1C (cyclin dependent kinase inhibitor 1C)
- PBXIP1 (PBX homeobox interacting protein 1)
- TCL6 (T cell leukemia/lymphoma 6)
- FBXW4P1 (F-box and WD repeat domain containing 4 pseudogene 1)
- JADE2 (jade family PHD finger 2)
- DCBLD2 (discoidin, CUB and LCCL domain containing 2)
- IL11 (interleukin 11)
- AUTS2 (activator of transcription and developmental regulator AUTS2)
- SPDEF (SAM pointed domain containing ETS transcription factor)
- CLEC4A (C-type lectin domain family 4 member A)
- MDM2 (MDM2 proto-oncogene)
- PPP1R37 (protein phosphatase 1 regulatory subunit 37)
- MYL4 (myosin light chain 4)
- ICOSLG (inducible T cell costimulator ligand)
- MAPK7 (mitogen-activated protein kinase 7)
- PRKAA2 (protein kinase AMP-activated catalytic subunit alpha 2)
- RPL10 (ribosomal protein L10)
- HCN4 (hyperpolarization activated cyclic nucleotide gated potassium channel 4)
- IL6R (interleukin 6 receptor)
- IGHM (immunoglobulin heavy constant mu)
- ZFP37 (ZFP37 zinc finger protein)
- TGM2 (transglutaminase 2)
- TRMT44 (tRNA methyltransferase 44 homolog)
- WDR55 (WD repeat domain 55)
- NF2 (NF2, moesin-ezrin-radixin like (MERLIN) tumor suppressor)
- LPCAT4 (lysophosphatidylcholine acyltransferase 4)
- BCO1 (beta-carotene oxygenase 1)
- NME5 (NME/NM23 family member 5)
- S100A7 (S100 calcium binding protein A7)
- ARID5A (AT-rich interaction domain 5A)
- MTSS2 (MTSS I-BAR domain containing 2)
- STAC (SH3 and cysteine rich domain)
- TNFRSF10D (TNF receptor superfamily member 10d)
- BAAT (bile acid-CoA:amino acid N-acyltransferase)
- CAMK1 (calcium/calmodulin dependent protein kinase I)
- ACTL8 (actin like 8)
- ATP12A (ATPase H+/K+ transporting non-gastric alpha2 subunit)
- SFTPD (surfactant protein D)
- GABBR2 (gamma-aminobutyric acid type B receptor subunit 2)
- CYP4F12 (cytochrome P450 family 4 subfamily F member 12)
- LAPTM5 (lysosomal protein transmembrane 5)
- ATAT1 (alpha tubulin acetyltransferase 1)
- OGFR (opioid growth factor receptor)
- CFAP410 (cilia and flagella associated protein 410)
- AIM2 (absent in melanoma 2)
- MOXD1 (monooxygenase DBH like 1)
- ERCC2 (ERCC excision repair 2, TFIIH core complex helicase subunit)
- CAPN9 (calpain 9)
- PDK4 (pyruvate dehydrogenase kinase 4)
- AGER (advanced glycosylation end-product specific receptor)
- SIK2 (salt inducible kinase 2)
- ADGRE3 (adhesion G protein-coupled receptor E3)
- MED16 (mediator complex subunit 16)
- L3MBTL1 (L3MBTL histone methyl-lysine binding protein 1)
- CNN3 (calponin 3)
- CPS1 (carbamoyl-phosphate synthase 1)
- DHRS7 (dehydrogenase/reductase 7)
- CTNNA2 (catenin alpha 2)
- NFKB2 (nuclear factor kappa B subunit 2)
- ASCL1 (achaete-scute family bHLH transcription factor 1)
- CST4 (cystatin S)
- RRN3P1 (RRN3 pseudogene 1)
- DOCK9 (dedicator of cytokinesis 9)
- ALDH3B1 (aldehyde dehydrogenase 3 family member B1)
- SEC14L5 (SEC14 like lipid binding 5)
- NCR2 (natural cytotoxicity triggering receptor 2)
- CCDC40 (coiled-coil domain 40 molecular ruler complex subunit)
- PTPN11 (protein tyrosine phosphatase non-receptor type 11)
- MTA2 (metastasis associated 1 family member 2)
- VPREB3 (V-set pre-B cell surrogate light chain 3)
- ARHGEF2 (Rho/Rac guanine nucleotide exchange factor 2)
- DDR1-DT (DDR1 divergent transcript)
- SIPA1 (signal-induced proliferation-associated 1)
- HLA-DQB1 (major histocompatibility complex, class II, DQ beta 1)
- DMPK (DM1 protein kinase)
- FCN1 (ficolin 1)
- ITPR3 (inositol 1,4,5-trisphosphate receptor type 3)
- SLC35G2 (solute carrier family 35 member G2)
- FANCA (FA complementation group A)
- FASLG (Fas ligand)
- LRRN3 (leucine rich repeat neuronal 3)
- KLK8 (kallikrein related peptidase 8)
- ZNF440 (zinc finger protein 440)
- IL1RN (interleukin 1 receptor antagonist)

Decreased expression (98):
ERCC4, KBTBD11, SUZ12P1, ZNF324, TENT5C, LIME1, MUL1, CINP, RPAP1, ABI3BP, SCRN3, MEIS1, LYRM9, CEP97, WDR18, PLA2G3, LYPD1, CCDC121, TNKS2, ZNF205, C11orf68, EPHA2, RASL11B, VASH2, PROS1,
RNF25, EAF2, PPP1R13L, CIDEC, PADI2, SH2D4A, SP1, FBRS, ZDHHC11, DEAF1, PLD3, WDR4, LRIG1, FMO4, MXD3, RAB17, MCOLN3, ARL15, LOC202181, ZNF16, MAN2C1, CHST11, TNFSF9, POM121, ENTPD5,
CCT6B, MAP3K8, KRT8P12, KCNN4, H1-3, SPAG4, ZNF37BP, INPP5J, LRFN3, XRCC2, STRN4, NBEAL2, HSD17B1, RNF19A, GALK1, INPP1, TICAM1, CXCR2, STAG3L1, TRIM25, MICAL1, TCP10L3, TUBA3C, USP5, ZNF652,
SLC20A2, SCAI, TMEM62, NOL12, EFHD2, H2BC17, TIMM50, SCML2, KDM8, ABHD17B, ZFP30, MGC12488, IMPACT, SREBF1, GPATCH2L, CCNL2, SLC8B1, GNB1L, ZNF34, B3GALT4, GINS4, GEMIN8, PGP
